# CPC006 RMGI 6H-manumycin a-10.0

Organism: Homo sapiens
Source: Enrichr library LINCS L1000 Chem Pert
Set type: genes differentially expressed after treatment with a drug or compound
Resource: https://clue.io/

Up-regulated or higher (61):
- ABCE1 (ATP binding cassette subfamily E member 1)
- ADAM19 (ADAM metallopeptidase domain 19)
- ALPK3 (alpha kinase 3)
- ANK2 (ankyrin 2)
- AP2S1 (adaptor related protein complex 2 subunit sigma 1)
- ARL2BP (ARF like GTPase 2 binding protein)
- BLK (BLK proto-oncogene, Src family tyrosine kinase)
- BNC2 (basonuclin zinc finger protein 2)
- BTD (biotinidase)
- C6orf62 (chromosome 6 open reading frame 62)
- CACNA1I (calcium voltage-gated channel subunit alpha1 I)
- CALU (calumenin)
- CANT1 (calcium activated nucleotidase 1)
- CASP6 (caspase 6)
- CCL25 (C-C motif chemokine ligand 25)
- CD44 (CD44 molecule (IN blood group))
- CNOT3 (CCR4-NOT transcription complex subunit 3)
- COPZ1 (coat protein complex I subunit zeta 1)
- COQ8A (coenzyme Q8A)
- CORO1A (coronin 1A)
- CPNE3 (copine 3)
- DCAF6 (DDB1 and CUL4 associated factor 6)
- DPY19L2P2 (DPY19L2 pseudogene 2)
- FGA (fibrinogen alpha chain)
- FNDC3A (fibronectin type III domain containing 3A)
- GTF2E2 (general transcription factor IIE subunit 2)
- GUF1 (GTP binding elongation factor GUF1)
- HADHA (hydroxyacyl-CoA dehydrogenase trifunctional multienzyme complex subunit alpha)
- HEATR1 (HEAT repeat containing 1)
- HNF4G (hepatocyte nuclear factor 4 gamma)
- HS2ST1 (heparan sulfate 2-O-sulfotransferase 1)
- HSPG2 (heparan sulfate proteoglycan 2)
- IGHM (immunoglobulin heavy constant mu)
- IL6ST (interleukin 6 cytokine family signal transducer)
- ITGB5 (integrin subunit beta 5)
- ITGB6 (integrin subunit beta 6)
- JMJD7 (jumonji domain containing 7)
- LHPP (phospholysine phosphohistidine inorganic pyrophosphate phosphatase)
- NOX4 (NADPH oxidase 4)
- NR3C1 (nuclear receptor subfamily 3 group C member 1)
- NTRK2 (neurotrophic receptor tyrosine kinase 2)
- PAGR1 (PAXIP1 associated glutamate rich protein 1)
- PCK2 (phosphoenolpyruvate carboxykinase 2, mitochondrial)
- PCM1 (pericentriolar material 1)
- PHGDH (phosphoglycerate dehydrogenase)
- PLXND1 (plexin D1)
- PNMA2 (PNMA family member 2)
- POLR1HASP (POLR1H antisense, pseudogene)
- PPWD1 (peptidylprolyl isomerase domain and WD repeat containing 1)
- PRKCI (protein kinase C iota)
- PYGL (glycogen phosphorylase L)
- RAB11B (RAB11B, member RAS oncogene family)
- TMEM258 (transmembrane protein 258)
- TMEM267 (transmembrane protein 267)
- TRAPPC3 (trafficking protein particle complex subunit 3)
- UBE3C (ubiquitin protein ligase E3C)
- YME1L1 (YME1 like 1 ATPase)
- ZFP36 (ZFP36 zinc finger CCCH-type)
- ZNF586 (zinc finger protein 586)
- ZNF839 (zinc finger protein 839)
- ZNRF4 (zinc and ring finger 4)

Down-regulated or lower (46):
- ACAA1 (acetyl-CoA acyltransferase 1)
- ADK (adenosine kinase)
- ALDH18A1 (aldehyde dehydrogenase 18 family member A1)
- AP3S2 (adaptor related protein complex 3 subunit sigma 2)
- ARL6IP4 (ARF like GTPase 6 interacting protein 4)
- BABAM2 (BRISC and BRCA1 A complex member 2)
- CHRM2 (cholinergic receptor muscarinic 2)
- COX7C (cytochrome c oxidase subunit 7C)
- CPNE6 (copine 6)
- CUL9 (cullin 9)
- DPM3 (dolichyl-phosphate mannosyltransferase subunit 3, regulatory)
- DRAM1 (DNA damage regulated autophagy modulator 1)
- DRD2 (dopamine receptor D2)
- DTNA (dystrobrevin alpha)
- DYRK1B (dual specificity tyrosine phosphorylation regulated kinase 1B)
- DYRK2 (dual specificity tyrosine phosphorylation regulated kinase 2)
- EIF3B (eukaryotic translation initiation factor 3 subunit B)
- ENTPD4 (ectonucleoside triphosphate diphosphohydrolase 4)
- ETHE1 (ETHE1 persulfide dioxygenase)
- FAM162A (family with sequence similarity 162 member A)
- FPGS (folylpolyglutamate synthase)
- HAVCR1 (hepatitis A virus cellular receptor 1)
- HBS1L (HBS1 like translational GTPase)
- HYOU1 (hypoxia up-regulated 1)
- KCNMA1 (potassium calcium-activated channel subfamily M alpha 1)
- KCNQ2 (potassium voltage-gated channel subfamily Q member 2)
- MPZL1 (myelin protein zero like 1)
- NDUFS3 (NADH:ubiquinone oxidoreductase core subunit S3)
- NPR1 (natriuretic peptide receptor 1)
- NPRL3 (NPR3 like, GATOR1 complex subunit)
- NRIP2 (nuclear receptor interacting protein 2)
- NRIP3 (nuclear receptor interacting protein 3)
- PPFIBP2 (PPFIB scaffold protein 2)
- PPIA (peptidylprolyl isomerase A)
- PRKCH (protein kinase C eta)
- RRP1B (ribosomal RNA processing 1B)
- RXYLT1 (ribitol xylosyltransferase 1)
- SND1-IT1 (SND1 intronic transcript 1)
- SPATA6 (spermatogenesis associated 6)
- STX1A (syntaxin 1A)
- SYNRG (synergin gamma)
- ZNF783 (zinc finger protein 783)
- ZNF79 (zinc finger protein 79)
- ZNHIT2 (zinc finger HIT-type containing 2)
- ZNHIT3 (zinc finger HIT-type containing 3)
- ZNHIT6 (zinc finger HIT-type containing 6)
